MGS802 Murine age16wk skel muscle calorie restricted diet v WT E-MEXP-748
Mus musculus, Enrichr library SysMyo Muscle Gene Sets

Study: E-MEXP-748
Set type: genes differentially expressed in disease samples or models against controls
Resource: http://sys-myo.rhcloud.com/

Down-regulated or lower (94):
- 1700001G17Rik (RIKEN cDNA 1700001G17 gene)
- Heatr5a (HEAT repeat containing 5A)
- Asb6 (ankyrin repeat and SOCS box-containing 6)
- Shisa4 (shisa family member 4)
- Ergic1 (endoplasmic reticulum-golgi intermediate compartment 1)
- Ubxn11 (UBX domain protein 11)
- Galns (galactosamine (N-acetyl)-6-sulfatase)
- Cited4 (Cbp/p300-interacting transactivator, with Glu/Asp-rich carboxy-terminal domain, 4)
- 2310065F04Rik (RIKEN cDNA 2310065F04 gene)
- Col6a3 (collagen, type VI, alpha 3)
- Msx1 (msh homeobox 1)
- Glis1 (GLIS family zinc finger 1)
- Rnf115 (ring finger protein 115)
- Hspa1a (heat shock protein family A (Hsp70) member 1A)
- Itpk1 (inositol 1,3,4-triphosphate 5/6 kinase)
- Aplnr (apelin receptor)
- Col5a2 (collagen, type V, alpha 2)
- Laptm4b (lysosomal-associated protein transmembrane 4B)
- Rdh16 (retinol dehydrogenase 16)
- Ckmt2 (creatine kinase, mitochondrial 2)
- Gng11 (guanine nucleotide binding protein (G protein), gamma 11)
- Mpeg1 (macrophage expressed gene 1)
- Grip2 (glutamate receptor interacting protein 2)
- Tnfaip2 (tumor necrosis factor, alpha-induced protein 2)
- Col6a2 (collagen, type VI, alpha 2)
- Fbn1 (fibrillin 1)
- Sparc (secreted acidic cysteine rich glycoprotein)
- Cox7a1 (cytochrome c oxidase subunit 7A1)
- Col3a1 (collagen, type III, alpha 1)
- Scd2 (stearoyl-Coenzyme A desaturase 2)
- Tspan3 (tetraspanin 3)
- Atg4c (autophagy related 4C, cysteine peptidase)
- Slc41a3 (solute carrier family 41, member 3)
- Smtnl2 (smoothelin-like 2)
- Zfp275 (zinc finger protein 275)
- Cstf3 (cleavage stimulation factor, 3' pre-RNA, subunit 3)
- Nrarp (Notch-regulated ankyrin repeat protein)
- Igdcc4 (immunoglobulin superfamily, DCC subclass, member 4)
- Irs1 (insulin receptor substrate 1)
- Usp18 (ubiquitin specific peptidase 18)
- Rubcn (RUN domain and cysteine-rich domain containing, Beclin 1-interacting protein)
- Gm13889 (predicted gene 13889)
- Dnaja1 (DnaJ heat shock protein family (Hsp40) member A1)
- Cd82 (CD82 antigen)
- Fam43a (family with sequence similarity 43, member A)
- Plekho2 (pleckstrin homology domain containing O2)
- Dll1 (delta like canonical Notch ligand 1)
- Nrep (neuronal regeneration related protein)
- Peds1 (plasmanylethanolamine desaturase 1)
- 1110002E22Rik (RIKEN cDNA 1110002E22 gene)
- Tmtc1 (transmembrane and tetratricopeptide repeat containing 1)
- Crybb3 (crystallin, beta B3)
- Arid3a (AT-rich interaction domain 3A)
- Hspg2 (perlecan (heparan sulfate proteoglycan 2))
- Bcl6b (B cell CLL/lymphoma 6, member B)
- Anxa5 (annexin A5)
- Slc30a3 (solute carrier family 30 (zinc transporter), member 3)
- Dennd2c (DENN domain containing 2C)
- Olfml2b (olfactomedin-like 2B)
- Gm11839 (predicted gene 11839)
- Klhl30 (kelch-like 30)
- Vasp (vasodilator-stimulated phosphoprotein)
- Auts2 (autism susceptibility candidate 2)
- Dusp10 (dual specificity phosphatase 10)
- Fxyd3 (FXYD domain-containing ion transport regulator 3)
- Col6a1 (collagen, type VI, alpha 1)
- Sqle (squalene epoxidase)
- Oas2 (2'-5' oligoadenylate synthetase 2)
- Cdkn2b (cyclin dependent kinase inhibitor 2B)
- Ces1h (carboxylesterase 1H)
- Zhx2 (zinc fingers and homeoboxes 2)
- Cdc42ep2 (CDC42 effector protein 2)
- Abcg1 (ATP binding cassette subfamily G member 1)
- Loxl1 (lysyl oxidase-like 1)
- Fgf6 (fibroblast growth factor 6)
- Inpp5j (inositol polyphosphate 5-phosphatase J)
- Ppic (peptidylprolyl isomerase C)
- Gm11451 (predicted gene 11451)
- Klk1b21 (kallikrein 1-related peptidase b21)
- Rftn1 (raftlin lipid raft linker 1)
- Myod1 (myogenic differentiation 1)
- Pkdcc (protein kinase domain containing, cytoplasmic)
- 4931429L15Rik (RIKEN cDNA 4931429L15 gene)
- Mfap4 (microfibrillar-associated protein 4)
- Col5a1 (collagen, type V, alpha 1)
- Nepn (nephrocan)
- S1pr3 (sphingosine-1-phosphate receptor 3)
- Ccdc69 (coiled-coil domain containing 69)
- Lrrc38 (leucine rich repeat containing 38)
- Tff1 (trefoil factor 1)
- Serpinh1 (serine (or cysteine) peptidase inhibitor, clade H, member 1)
- Acta2 (actin alpha 2, smooth muscle, aorta)
- Cyc1 (cytochrome c-1)
- Slfn9 (schlafen 9)
